Organism: Homo sapiens
Source: Harmonizome dataset LINCS L1000 CMAP Signatures of Differentially Expressed Genes for Small Molecules
Set type: small molecule perturbation
Association: gene-small molecule associations by differential expression of gene following small molecule perturbation
Measurement: gene expression by L1000 assay

Increased expression (36):
- 1060P11.3
- AKR1C1 (aldo-keto reductase family 1 member C1)
- AKR1C2 (aldo-keto reductase family 1 member C2)
- AKR1C3 (aldo-keto reductase family 1 member C3)
- AP2B1 (adaptor related protein complex 2 subunit beta 1)
- ATP1B1 (ATPase Na+/K+ transporting subunit beta 1)
- AZGP1 (alpha-2-glycoprotein 1, zinc-binding)
- CCL19 (C-C motif chemokine ligand 19)
- CDC42 (cell division cycle 42)
- COL14A1 (collagen type XIV alpha 1 chain)
- DSP (desmoplakin)
- FERMT2 (FERM domain containing kindlin 2)
- FLNA (filamin A)
- FN1 (fibronectin 1)
- ID4 (inhibitor of DNA binding 4)
- IRX5 (iroquois homeobox 5)
- KLF6 (KLF transcription factor 6)
- MAP4K4 (mitogen-activated protein kinase kinase kinase kinase 4)
- MARCKS (myristoylated alanine rich protein kinase C substrate)
- NAT1 (N-acetyltransferase 1)
- NFATC3 (nuclear factor of activated T cells 3)
- ORM1 (orosomucoid 1)
- PDGFC (platelet derived growth factor C)
- PIK3R1 (phosphoinositide-3-kinase regulatory subunit 1)
- RBMS1 (RNA binding motif single stranded interacting protein 1)
- RGS2 (regulator of G protein signaling 2)
- S100A10 (S100 calcium binding protein A10)
- SCGB2A2 (secretoglobin family 2A member 2)
- SLIT2 (slit guidance ligand 2)
- SOWAHC (sosondowah ankyrin repeat domain family member C)
- SOX9 (SRY-box transcription factor 9)
- STK26 (serine/threonine kinase 26)
- TFF3 (trefoil factor 3)
- TUBB2A (tubulin beta 2A class IIa)
- TXNIP (thioredoxin interacting protein)
- U2AF1 (U2 small nuclear RNA auxiliary factor 1)

Decreased expression (24):
ACADM, BASP1, BET1, BRCA1, CD38, G3BP1, HOPX, ISG20, ITPR1, KIF14, KRT7, LGR5, NDUFB5, NMU, NRN1, OXLD1, PDE10A, RGS10, RXYLT1, S100A9, SCD, SQOR, TRIP6, UCP2

Set: BRD-K58853583_-666_A375_6.0_h_10.0_um
